Gene set: Rimexolone
Species: Homo sapiens
Database: Enrichr library LINCS L1000 Chem Pert Consensus Sigs
Set type: genes differentially expressed after treatment with a drug or compound
Resource: https://maayanlab.cloud/sigcom-lincs/#/Download

Up-regulated or higher (249):
FKBP5, EXOSC4, ALDH1L1, MRPS16, UBE2E3, PDZD2, PLIN2, RAPGEF5, OXLD1, IMP3, GADD45A, F13A1, IL1R1, METRN, SELENOP, JUNB, FOXO1, CLDN7, SLC6A14, ETFA, FGG, MS4A4A, DDIT4, PDLIM1, PDK4,
TMEM135, AKR1C3, GRAMD2B, ABLIM3, CSTA, CPT1A, PPARG, TIMM9, ADCY9, EGFL6, PCSK6, MPZL2, SUV39H1, RASSF4, SLC39A8, MAOA, RARRES2, PCK2, TIMM8B, CHMP6, TRIM29, FBLN1, FOSL2, BCL6, PRKCD,
DCN, SFTPA2, AREG, CITED2, FAM107A, SLC26A2, HSD17B11, POLR2I, SERPINF1, DTX4, MID1IP1, CAPN1, TMT1A, AOX1, ALOX5, HBB, ITGB4, SERPINA1, CYP2J2, SQOR, CILP, KYNU, MMD, TBC1D16, NAMPT,
DMBT1, HACD2, SOD2, AKAP12, NDUFS4, MT1E, SNAI2, FPR1, CD55, HTR3A, S100A8, BDH1, RGS2, CDKN1C, SLC31A2, ADGRF5, SFTPC, DDT, TFPI2, PLAAT3, SLCO4A1, DEPP1, SLPI, BIRC3, SHC1,
ACSL1, RPS6KA2, NID1, HILPDA, PIGP, FADS3, CCNE2, C1QA, USP13, SDC1, NFIL3, MTHFD1, FOSB, KLF9, DNAJA3, NFKBIA, APBB2, PPP1R1A, NEDD9, ABHD17A, MKNK2, GNPTAB, SLC38A2, TP53I3, RHOB,
MPHOSPH8, P4HA2, RNF130, TGFBR2, PRODH, NOL3, HSD11B2, CYP4B1, ATP5MC3, MCL1, PRDX2, VAMP8, ZBTB16, INPP5A, MAP3K6, EMP2, MT1X, ANGPTL4, HBD, KLF6, NMU, MYO1B, EFEMP1, WDR13, PPL,
TSPAN7, ZNF652, NCOA4, SLA, GLRX, TNS3, SIK1, ADIRF, CTDSPL, C1R, FOXO3, GADD45B, STOM, C3, GPC3, RNASET2, RGS1, ETFB, SLC19A2, SYBU, ZFP36, TSC22D3, LYZ, MT1M, JADE2,
STK39, PER1, CYB5A, DUT, CP, MMP19, CEBPB, CFD, SCNN1A, ASS1, CD163, ADRB2, LYRM1, CXCL12, EPB41L4B, CA2, LOX, PDAP1, MTUS1, MSLN, LPCAT1, BCR, PROS1, PRSS8, SPTSSA,
ASAP3, DLAT, PRKAG2, TMEM176B, IRS2, SYNE2, GLUL, TLR2, NNMT, MPC1, ARPP19, PLXNA2, GPM6B, SRD5A1, MME, MOCOS, CEBPD, ASL, PEX11A, SERPINE1, ADCY3, F3, MUC1, RHOBTB3, MT2A,
SFTPD, TFRC, TMEM243, TNFAIP3, LPL, ATAD2, ZFAND5, TIPARP, CPM, APOLD1, VSIG4, CBS, S100A9, CRK, RGCC, PCLAF, AKR1C2, TLE1, DUSP1, RHOD, KRT19, L1CAM, FSTL3, ZW10

Down-regulated or lower (247):
ABCC4, ABCG2, ACLY, ACTG2, ADAM19, ADGRE1, AHI1, ALDH1A1, ALDH1A2, AMIGO2, ANKRD10, ANXA10, ANXA13, ARHGAP29, ARHGEF3, ARL4C, ARSJ, ASCL1, ATP2B1, AXL, BAG2, BAMBI, BASP1, BCAT1, BCHE,
BDNF, BHLHE41, BMP6, CALML3, CASP10, CCL19, CCL2, CCN1, CCN2, CCR1, CCR2, CCR5, CD1E, CD38, CD52, CDC42EP3, CDH17, CDH2, CEMIP, CHI3L1, CHP1, CHST1, CNN1, COL1A1, COTL1,
CREB3L1, CSGALNACT1, CTSZ, CX3CR1, CXADR, CXCL1, CXCL11, CXCL5, CXCL6, DAB2, DACH1, DAPK1, DDX3Y, DES, DKK2, DNMBP, DOK5, DRAP1, DUOX2, E2F2, EFHD2, EIF1AY, EMP3, EMX2, EN1,
ENC1, EPHA3, ESR1, F2RL1, FADS2, FAM171A1, FBXL7, FCGRT, FHL2, FOSL1, GABRP, GAD1, GALNT6, GALNT7, GATA6, GCLM, GDF15, GEM, GIMAP4, GLIPR1, GOLT1B, GPRC5B, GPX2, GRB10, HAS2,
HDAC9, HERC5, HERC6, HHEX, HMGA1, HMOX1, HOXB2, HOXB6, HSPA1A, ID2, ID4, IER3, IFI44, IFI44L, IGFBP3, IGSF6, IKBKE, IKZF1, IL11, IL15, IPCEF1, ITPRID2, JAG1, KDM5D, KRAS,
LBH, LCK, LEF1, LGALS1, LGALS2, LPAR6, LPXN, LRP12, LRP4, LUC7L3, LYPD1, MAP7, MARCKSL1, MATN2, MBP, MED1, MEIS1, MLLT11, MLLT3, MMP1, MMP12, MMP3, MMP7, MSN, MYLK,
MYO6, NELL2, NFASC, NOVA1, NR1D2, NR2F1, NR3C1, NRIP3, NTS, OAS1, OAS2, OAT, OLFM4, OVGP1, PAK1, PAPPA, PBX1, PBX3, PCP4, PDGFA, PLA2G4C, PLAC8, PLAUR, PMP22, PNMA8A,
PODXL, POSTN, PPFIBP2, PROM1, PRUNE2, PTN, PTPRN2, PTX3, QPCT, RAB3B, RAP1GAP, RCBTB2, RDH11, RFK, RGS4, RIPK4, RPS4Y1, RRS1, RSAD2, SACS, SCGB1D2, SCGB2A1, SCGB2A2, SERPINE2, SH2B3,
SLC14A1, SLC44A4, SLC47A1, SLC7A11, SMAD3, SNAPC1, SORBS2, SOX9, SPAG6, SPART, SPINK2, SPOCK1, SPRY2, SQSTM1, SRC, SSB, SSH1, SYNE1, SYNJ2, SYNM, SYNRG, TARP, TBC1D4, TBX3, TENM1,
TENT5A, TFEC, TFF1, TFF3, TLR4, TM4SF1, TM4SF20, TMEM158, TNC, TNPO1, TOX3, TPM2, TRIB2, TSPAN8, TUFT1, UPK1B, USP7, WIF1, WNT5A, WWTR1, ZNF226, ZSCAN18
